CPC014 PC3 6H-BRD-K19540840-10.0
Homo sapiens, Enrichr library LINCS L1000 Chem Pert

Set type: genes differentially expressed after treatment with a drug or compound
Resource: https://clue.io/

Up-regulated or higher (21):
CALCRL CCND1 ADAM28 BCAR3 ANKRD27 NPAS1 AURKA TAOK2 ZNF83 MVB12B KRT31 NOTCH1 ITGA4 ADH5 HMBS IL17RC VPS26C INPP4A CUL4B FOXD2 PHC1

Down-regulated or lower (20):
AKT1, ARHGAP28, ARID5B, ASIC2, CDKN2D, CEP85, EIF4E2, FGA, FPR3, HINT1, HTATSF1, HTR3A, LPGAT1, MAP1A, MTERF3, P4HTM, RGS10, SH3BP5, SMNDC1, SPEN
